Organism: Homo sapiens
Source: Enrichr library LINCS L1000 Chem Pert
Set type: genes differentially expressed after treatment with a drug or compound
Resource: https://clue.io/

Up-regulated or higher (79):
AASS ACTL7A ADD3 ADH5 AFF1 ALDH3A1 ALDH3A2 ALG8 ARHGAP19 ARHGAP35 ATAD2 BTF3P11 C6orf62 CACNG4 CACNG5 CAT CCND1 CCR9 CDK5R1 CENPS CEP104 CLEC16A CNMD CRTC3 DCAF11
DCUN1D4 DGCR11 DICER1 DTNA EDA EHD2 EPS15 GFI1 GOLGB1 GPX3 HAVCR1 HEBP1 HLF HLTF HOMER2 HSPH1 IKZF1 IL17RC ITGA2B ITGB5 KCNJ12 LAMA2 LAP3 MAPRE3 MARF1
MELK NEU2 NOTCH1 NPM1 NPR2 NPTN NR0B2 OR1D2 PAX4 PHKB PIH1D1 PKIG PLCE1 PLSCR2 PPCDC PPFIBP2 PRKCI PRNP PTK2B RAB2A SLC29A1 TAOK2 TBC1D1 TLL2 UTP14A
UTP25 WSB1 ZNF148 ZNF586

Down-regulated or lower (97):
CASP6, EAF2, ATP6V0E1, FOXG1, GNG11, CD8B, APPBP2, DLD, POU4F3, LPGAT1, MIR9-1HG, BABAM2, EPHB1, ADGRE5, NPRL3, CPNE6, CFLAR, ETHE1, ETAA1, BTC, TSPAN3, NPRL2, KAZN, COL10A1, KLHL22,
B4GALT3, CTNND1, AKAP13, EGFR, JAG1, NRXN2, ADM, CMA1, BLVRA, ADAMTS2, ITPR2, CPSF7, ATN1, AOAH, CLN3, ASGR2, DYNLT3, H2BC8, ARMH3, CBX8, EIF5A, CHL1, CYP2A7, CTSE, ARL1,
DNAJB1, ALOX5AP, ZNF132, LYRM1, PPP1R7, ATXN7L1, APOC4, ZSCAN2, HBB, HCN2, DAG1, KCNN2, CYP1A1, GGA1, EBP, DHRS2, MAPKAPK2, RADX, CNOT6, ABHD3, CNTLN, GP2, C2, CHORDC1, ARHGAP33,
PEBP1, CLEC7A, FOXA2, CDKN2A, LINC00574, CIAO3, IDH2, ATF6, KLHL23, RPL23AP7, FBXO5, POU4F2, ARL3, NDUFS3, ARPP19, POP4, GZMB, CABP1, SUGCT, FAHD2A, ARHGAP32, DDR1

Gene list: CPC010 A375 6H-BRD-A37735495-10.0
